CPC003 HCC515 24H-sericetin dimethyl ether-10.0
Homo sapiens, Enrichr library LINCS L1000 Chem Pert

Set type: genes differentially expressed after treatment with a drug or compound
Resource: https://clue.io/

Up-regulated or higher (55):
- ANKRA2 (ankyrin repeat family A member 2)
- ARID3B (AT-rich interaction domain 3B)
- ARL2BP (ARF like GTPase 2 binding protein)
- ASMTL (acetylserotonin O-methyltransferase like)
- ASPN (asporin)
- AVEN (apoptosis and caspase activation inhibitor)
- B4GALNT1 (beta-1,4-N-acetyl-galactosaminyltransferase 1)
- BABAM2 (BRISC and BRCA1 A complex member 2)
- BAG4 (BAG cochaperone 4)
- BFSP2 (beaded filament structural protein 2)
- BMP7 (bone morphogenetic protein 7)
- C11orf71 (chromosome 11 open reading frame 71)
- CALM1 (calmodulin 1)
- CAPN10 (calpain 10)
- CCDC30 (coiled-coil domain containing 30)
- CEBPB (CCAAT enhancer binding protein beta)
- CHD8 (chromodomain helicase DNA binding protein 8)
- CHIC2 (cysteine rich hydrophobic domain 2)
- CNOT8 (CCR4-NOT transcription complex subunit 8)
- CYP1A2 (cytochrome P450 family 1 subfamily A member 2)
- DDX19A (DEAD-box helicase 19A)
- DNAJA2 (DnaJ heat shock protein family (Hsp40) member A2)
- DNAJC22 (DnaJ heat shock protein family (Hsp40) member C22)
- DPT (dermatopontin)
- DRD1 (dopamine receptor D1)
- DUSP3 (dual specificity phosphatase 3)
- EEF1D (eukaryotic translation elongation factor 1 delta)
- EID1 (EP300 interacting inhibitor of differentiation 1)
- ERAP1 (endoplasmic reticulum aminopeptidase 1)
- FBXL6 (F-box and leucine rich repeat protein 6)
- GAP43 (growth associated protein 43)
- GAPVD1 (GTPase activating protein and VPS9 domains 1)
- GGA1 (golgi associated, gamma adaptin ear containing, ARF binding protein 1)
- GULP1 (GULP PTB domain containing engulfment adaptor 1)
- HADHA (hydroxyacyl-CoA dehydrogenase trifunctional multienzyme complex subunit alpha)
- HNRNPH2 (heterogeneous nuclear ribonucleoprotein H2)
- HSPA13 (heat shock protein family A (Hsp70) member 13)
- HUS1 (HUS1 checkpoint clamp component)
- IFT81 (intraflagellar transport 81)
- ITFG2 (integrin alpha FG-GAP repeat containing 2)
- KCNK7 (potassium two pore domain channel subfamily K member 7)
- LFNG (LFNG O-fucosylpeptide 3-beta-N-acetylglucosaminyltransferase)
- NALF2 (NALCN channel auxiliary factor 2)
- NFATC4 (nuclear factor of activated T cells 4)
- NR3C1 (nuclear receptor subfamily 3 group C member 1)
- PDE4DIP (phosphodiesterase 4D interacting protein)
- PLEKHH3 (pleckstrin homology, MyTH4 and FERM domain containing H3)
- PPP2R5A (protein phosphatase 2 regulatory subunit B'alpha)
- PRCP (prolylcarboxypeptidase)
- SYK (spleen associated tyrosine kinase)
- TRIM13 (tripartite motif containing 13)
- ZNF821 (zinc finger protein 821)
- ZNF83 (zinc finger protein 83)
- ZNF862 (zinc finger protein 862)
- ZNF91 (zinc finger protein 91)

Down-regulated or lower (72):
DPF2, CD40, NR0B1, CDKN1A, SLC29A1, BZW1, SRPK3, EFCAB11, MNAT1, ISYNA1, MELK, EIF2B3, SLC3A2, COMMD4, ALPK3, BCL7B, LDAH, DHRS2, ASCL2, MYO10, INF2, HES1, GSTZ1, CDC25B, CUL9,
ADH5, PPP1R14B, CASP10, GABRP, CSGALNACT2, FERMT2, NMT1, ITGBL1, NET1, IDS, ABCA4, CST6, NR0B2, NPR2, SMNDC1, EPAS1, UTP25, NRIP3, NFX1, OGFRL1, RFX1, AURKA, APEX1, EIF1AX, CDC27,
BRAP, DOCK9, PXN, ERAL1, CTRB2, ASCL1, DSP, AAK1, CLEC16A, ASMT, SLC38A6, GYG2, ARHGAP35, DCAF11, IL16, CYP2A6, NPY4R, INTS3, EGR1, CD36, PPARG, ADRA1A
